Silenced gene: CDC14B
Species: Homo sapiens
Database: CM4AI KOLF21J CRISPRi Gene Perturbation Atlas, Harmonizome

Up-regulated genes (224):
ACTA2, ADGRG4, ADH1A, ADRA1B, AGTR1, ALLC, AMPD1, ANKRD62, ANKS6, APBB1IP, ARHGAP36, ASB17, B3GNT9, BECN1, BPIFA2, BTBD19, C10orf62, C14orf180, C1QL2, C1QTNF9, C5orf22, C8orf88, CALHM1, CALHM2, CALHM3,
CAPSL, CASP4, CCN4, CD22, CD79A, CD8A, CELA2A, CENPK, CFAP74, CGB7, CHRDL2, CHRNB3, CIB4, CIMIP2B, CLDN2, CLDN34, CLEC2B, CLEC6A, CPO, CST1, CST11, CTIF, CYP2W1, DAPP1, DAW1,
DDX47, DEFB105A, DNTTIP1, DRC1, DYTN, EBLN1, EMCN, EREG, ERVV-1, EXOC3L4, FAM90A26, FAU, FCGR3B, FGF6, FKBP1C, FOXA2, FOXJ1, FOXN4, FRMPD1, GABRA4, GAGE10, GATA3, GBP6, GCOM1, GGT5,
GIMAP8, GJB6, GLI3, GMFG, GNLY, GPAA1, GPC4, GPR35, GRM6, GSTM5, HBB, HHEX, HMCN2, HPGDS, HRAS, HRCT1, HYCC2, IGLL1, IL10RA, IL12A, INPP1, IRAG2, IRF8, ISL1, ITGB1BP2,
ITIH3, ITLN1, KCNH3, KCNK7, KCTD15, KLK15, KRT23, KRTAP20-3, L3MBTL3, LANCL3, LCOR, LHFPL7, LNP1, LOC102724877, LOC124905976, LRRC71, LRRC74B, LTB4R2, MAG, MAGED4, MAP3K3, MEIG1, MEIS2, MMP12, MS4A15,
MS4A4A, MTERF1, MYADML2, NCR3, NEU4, NMUR1, NOD2, NPY2R, NRDE2, NTRK1, NXPE4, NXT2, OR2L5, OR51I2, OR56A4, OR6C68, OR6C75, PABIR1, PBOV1, PCDHA8, PCDHGA4, PDE8B, PGA5, PIH1D2, PIK3R4,
PIP5K1C, PITX1, PKDREJ, PLXNA2, PNPLA1, RAET1E, RASGRP3, RASSF6, RBM7, RFESD, RGS20, RLIM, RNASE6, RNF227, ROBO2, RPA4, RTL9, S100A14, SAMD13, SAMD7, SCPPPQ1, SEPTIN14, SHCBP1L, SHISA8, SHOX2,
SLC12A3, SLC9C2, SMIM41, SMLR1, SOCS2, SOCS4, SPAAR, SPDYE11, SPMIP10, SPMIP11, STARD6, STMN4, STOML2, SUSD1, TBC1D26, TCF7L1, TCHHL1, TEX12, TFEC, TGM4, THOC3, TLK2, TLR1, TMEM266, TMEM86A,
TRIM55, TSLP, TSPAN1, TUBA3D, TWIST1, UBE2D4, UBTF, VWA3A, WIPF3, WNT16, XCL2, XPNPEP2, YPEL5, ZBTB26, ZFP57, ZNF205, ZNF212, ZNF441, ZNF563, ZNF75D, ZNF761, ZNF831, ZNF891, ZPLD1
